Organism: Homo sapiens
Source: Harmonizome dataset LINCS L1000 CMAP Signatures of Differentially Expressed Genes for Small Molecules
Set type: small molecule perturbation
Association: gene-small molecule associations by differential expression of gene following small molecule perturbation
Measurement: gene expression by L1000 assay

Increased expression (15):
1060P11.3, BAG3, CD99, DDIT4, DMD, FADS1, FCGBP, HERPUD1, HMOX1, NIBAN1, PDGFC, RHOBTB3, SQSTM1, ST6GALNAC2, TMT1A

Decreased expression (6):
ADGRL2, F2RL1, GATA2, ODC1, PBK, TFPI2

Set: BRD-K08438429_-666_HT29_6.0_h_10.0_um
